Organism: Homo sapiens
Source: Enrichr library LINCS L1000 Chem Pert Consensus Sigs
Set type: genes differentially expressed after treatment with a drug or compound
Resource: https://maayanlab.cloud/sigcom-lincs/#/Download

Up-regulated or higher (241):
NUCB1, IFITM2, SCG2, APLP2, COL5A2, LGALS1, GHITM, TSPAN4, BACE2, DAD1, REEP5, ATP6AP2, TSPAN31, CILP, NR2F1, SPON2, FHL1, HADH, CLEC11A, LGALS3BP, OXCT1, TCTN1, SDF4, PPT1, PFKL,
RBP1, FGFR3, CD320, SCP2, CLTB, UQCR11, DPYSL3, MDFIC, RER1, TPGS2, RAMP1, PLAT, NDUFA7, LYN, BCAP31, SIL1, F8, IFI27, CD99, PHKB, UQCRQ, THBS2, ERLIN2, LRPAP1, ALDH7A1,
PLS3, REG1A, CYFIP1, TXN, CYBRD1, VAMP7, WLS, ECM1, ACYP2, EIF4G3, CDKN2A, ACP6, CRTAP, AEBP1, ATP6AP1, AKR7A2, SORT1, MAN2B2, TSPAN1, GAMT, CKB, MSN, CAV2, IFT57, HADHB,
COL3A1, SNX10, MSRB2, EIF5A, ANAPC13, IGFBP2, ASAH1, PPIC, RGS10, SORD, PBX3, CTSO, TMEM259, FCGRT, HEXA, MSRA, RPA3, POLR2L, HSD17B4, MMP11, TMEM230, NDUFS7, PLA2G2A, TKTL1, IFITM1,
WNT4, NT5DC2, GPM6A, FAM120A, ALDH5A1, LRRC15, IFI6, CIB1, CYBA, MYCBP, ATP10B, IFIT1, FLT1, ARL3, ACTA2, GM2A, GNG10, PAPSS1, MXRA5, ECHS1, HLA-DQA1, COL11A1, VWA5A, ACADM, RIDA,
SKP1, NMU, ADIPOR1, SPG11, RARRES2, MAGT1, NBL1, SCNN1A, HIP1, CFI, FOXF1, AGA, BSG, TAF9B, HTRA1, SCARB1, DDOST, GDE1, RPL26L1, SLC67A1, RTL8C, TSPAN12, GAA, ALDH4A1, IFITM3,
NREP, CTNNAL1, AKR7A3, SDHAF3, ALDH1A3, COL6A3, SRSF1, ISYNA1, SFRP4, SSR4, SERPINF1, CREG1, GPX1, ACOT7, FZD6, LAGE3, ADD3, GPX3, ANXA11, LSR, ISG15, NDN, ADAM9, PIGT, CTSC,
SPARC, GLUD2, COL1A2, COL18A1, CETN2, TM7SF2, THY1, TSPAN3, SERPINE2, ATRAID, LSP1, PRKAR2B, TUSC3, IVD, GUK1, NDUFA3, CDH1, LTA4H, SDC2, P4HB, TIMP3, ERAP1, PXMP2, CTSK, LEF1,
TRIB2, TMEM45A, PLVAP, RHOA, POSTN, ATP6V0E2, SH3GLB2, MAOA, TMSB15A, ADI1, PTTG1IP, CALD1, IDH2, ANXA5, PCSK6, CFB, FLNA, VWA8, NTS, LRRC17, AIDA, SPON1, SLC25A1, ASPN, CAPZB,
GLO1, TMEM38B, F2R, AP3S1, ANGPTL2, HMGN5, CHPF, ABHD17A, TCTN3, GPC1, RAB11FIP1, P4HTM, CYB5R3, TPM2, MAN2B1, DECR1

Down-regulated or lower (249):
ABCF3, ABL1, ACBD3, ADGRG2, ADM, ADNP, AKR1C3, AMD1, ARHGEF2, ARID4B, ARL4A, ASXL2, ATP1B1, AUTS2, BAG3, BAZ1B, BTG1, CCL19, CCNA2, CCNB2, CCNF, CDC20, CDC25A, CDC25B, CDC42EP4,
CDK7, CDKN1B, CDV3, CEBPB, CEBPG, CHERP, CHORDC1, CHST2, CKS2, COIL, CREBBP, CTCF, CX3CR1, CXCL8, CYREN, DDIT3, DDIT4, DDX10, DKK1, DLK1, DNAJA1, DNAJB1, DUSP2, DUSP4, DUSP5,
DYRK1A, EGLN2, EIF2AK3, EIF5, ELF1, FA2H, FBL, FBXL14, FOSL1, FOXJ3, FOXO1, FOXO3, FSCN1, GABPB1, GABRP, GCH1, GCLM, GEM, GEMIN4, GNE, GRWD1, HAS2, HERPUD1, HMGCS1, HMOX1,
HNRNPA1, HSPA1A, HSPA6, HSPA8, HSPH1, ID1, ID2, IDI1, IER2, IER3, IER5, IFRD1, IMP3, INSIG1, JCHAIN, JMJD6, JUN, JUND, KEAP1, KIF2A, KLF10, KRT14, KRT15, KRT7, LIPG,
LTF, MAP3K4, MAPK1IP1L, MAPK6, MARCKS, MAT2A, MED17, MID1IP1, MKNK2, MPHOSPH10, MPRIP, MSANTD2, MSH6, MSL2, MSMO1, MYBPC1, MYC, MYO10, NAV2, NET1, NFIL3, NFKBIA, NGDN, NKX3-1, NOL11,
NOP56, NOTCH2NLA, NRIP1, NRN1, NTRK2, NUP153, NUP50, NUP62, NXT1, PANK2, PARP2, PATZ1, PDGFA, PELO, PFKFB3, PFKP, PHF20, PHF3, PIK3C2B, PLAGL2, PLCXD1, PLIN2, PLK1, PLK2, PLPP3,
PNN, POU2AF1, PPFIBP2, PPP2R2A, PSMD11, PSMD12, PTX3, RAE1, RANBP2, RAP2B, RAPGEF2, RBM15, RBM7, RGS2, RHOB, RHOF, RIN2, RLF, RNF111, RNF138, RNF19B, RNF38, RNMT, RPP38, RREB1,
RRS1, RYBP, S100P, SAP30, SCAF8, SCGB1D2, SCGB2A2, SEC24B, SERPINB5, SERTAD2, SETD5, SFPQ, SGK1, SLC20A1, SLC25A44, SLC30A1, SLC38A2, SMAD1, SMAD7, SNW1, SNX5, SOX4, SOX9, SPHK1, SQSTM1,
SRSF3, STC2, STX1A, SUV39H1, TAF1D, TAF4, TAF5, TASOR2, TBL1X, TCP1, TFAP2C, TFF1, TFIP11, TGIF1, TIMM9, TLE1, TLE4, TMEM97, TNFRSF1A, TOB1, TOB2, TRIB3, TSC22D2, TSKU, TSPYL5,
TXLNA, UAP1, UBE2C, UCK2, USP1, USP22, USP7, VCPKMT, VEGFA, VEZF1, VPS37B, WDR6, WEE1, WIPF2, WTAP, XBP1, YTHDF1, YY1AP1, ZCCHC2, ZCCHC8, ZDHHC7, ZFP36L1, ZFP36L2, ZNF202

Gene list: Triptolide
